Gene set: LJP007 A549 24H-KW-2449-10
Species: Homo sapiens
Database: Enrichr library LINCS L1000 Chem Pert
Set type: genes differentially expressed after treatment with a drug or compound
Resource: https://clue.io/

Up-regulated or higher (31):
ABCC3, AGR2, AKR1C3, AMIGO2, ANXA4, AREG, BTG2, CCDC92, CCNG2, COL4A5, CYFIP2, FOXO4, GREM1, GRN, IER5, INPP1, IRS1, ITGA3, MET, NEBL, NPEPL1, NT5E, PLEKHA5, PLXNB2, SAT1,
SH3BGRL, SPATA20, TPP1, TSC22D3, TXNIP, YPEL5

Down-regulated or lower (44):
CCNA2 CDC25A CDC6 CDK1 CENPA CENPU CEP55 COL9A3 DCN DKK1 DLGAP5 DTL EDNRB EIF5 FGFR3 FOLR1 GINS2 HMGB2 KIF15 KIF18B KIF20A LIMS1 LMNB1 LMO4 MCM4
MYBL2 NCAPG NEK2 NES OIP5 PDGFRA PTMA RFC5 RHOBTB3 SCGB2A1 SFN SNRPE SPC25 SRSF6 TAGLN TRA2A USP1 WIF1 ZWINT
